Set: Stress-Induced Dedifferentiation Prior Infiltration GSE144461 1
Species: Mus musculus
Database: Enrichr library RNAseq Automatic GEO Signatures Mouse
Study: GSE144461
Set type: genes differentially expressed between conditions of a GEO RNA-seq study

Up-regulated or higher (250):
3425401B19Rik, Aass, Acer2, Adam23, Adamts18, Adm2, Afap1, Agpat4, Ahnak2, Akap17b, Alcam, Aldh1a3, Aldob, Ankrd6, Apobec2, Aqp4, Areg, Arhgap29, Arrdc4, Ascl1, Asph, AW551984, Bach2, Barx2, BC048546,
Bcl11a, Bco1, Bmp3, C8b, Ca8, Cadm1, Calb1, Cald1, Camk1d, Camk2d, Cav2, Ccdc3, Cd200l1, Cd24a, Cd44, Cd81, Cdo1, Cecr2, Cfi, Chd5, Chst5, Clcn5, Cldn11, Cntnap5b, Cox6a2,
Cpne4, Creg2, Crmp1, Csn3, Ctxnd1, Dapl1, Dbpht2, Dglucy, Dmd, Dock5, Dpp10, Dpp6, Drgx, Dtna, Dync1i1, Eci3, Eda2r, Ehf, Eif4g3, Esr1, Etv1, Etv4, Etv5, Fabp5, Fam149a,
Fam167a, Fbp2, Fev, Ffar4, Fgf12, Fmn1, Foxp2, Frmd5, Frrs1l, Fstl5, Fut1, Galnt4, Gc, Gclc, Gfra1, Gfra4, Gm9195, Gnai1, Gnb4, Gng2, Gpr119, Gprc5b, Gramd1b, Grb10, Gria2,
Gucy2c, Hapln1, Hdac9, Hectd2, Hhex, Hunk, Ifih1, Igdcc4, Inka2, Insyn2a, Kcna5, Kcnc2, Kcnj5, Kcnq2, Kcnq3, Kdelr3, Kdm7a, Kl, Klhl1, Klhl13, Ldlrad3, Lgi2, Limch1, Lix1l, Lonrf2,
Lrrc8b, Ltbp1, Luzp2, Mal2, Maml2, Man2a1, Mapk4, Mapt, Mc5r, Myo1e, Ncald, Ncam2, Ndst4, Necab2, Neto2, Nhsl1, Niban1, Nostrin, Nrsn1, Ntn4, Nudt11, Nup62cl, Ocrl, Olfm1, Olfml3,
P3h2, Pak5, Pappa2, Pcdh9, Pcp4l1, Pde11a, Pfkp, Phgdh, Pik3c2g, Pitpnc1, Plekha1, Plekhb1, Plekhg1, Pls3, Rbp4, Pou6f2, Ppfia2, Ppfibp1, Ppm1e, Ppp2r2c, Prrg3, Psat1, Ptger3, Pgf, Ptprd,
Ptprg, Pyy, Rab3c, Rapgef5, Rasal2, Rasd2, Rasgrf2, Rasl10b, Rbm11, Rbms3, Rcn1, Rerg, Rgs17, Rgs8, Rnf150, Ros1, Rspo4, Samd4, Samd5, Scn2a, Scn3a, Scn3b, Sec14l4, Sel1l3, Serpina7,
Serpine2, Sertad4b, Sftpd, Sgce, Spp1, Sh3bgrl2, Shisa2, Shisa6, Shisal1, Slc16a6, Slc1a1, Slc38a5, Slc41a2, Slco1a5, Slco2a1, Smarca1, Smoc1, Sorbs1, Spats2, Spock3, Spsb4, Srl, St8sia3, Stc2, Stk32b,
Stxbp6, Susd5, Synpr, Tafa4, Tagln3, Tbc1d19, Tcf24, Tenm4, Thsd7a, Tiam1, Tmeff1, Tmem179, Tmtc1, Top2b, Trim2, Trim66, Trpa1, Tspan12, Tspan8, Vmn2r3, Wdr72, Wfdc16, Wipf3, Wnk3, Zfp462

Down-regulated or lower (250):
Abat, Abcb10, Acot11, Adarb1, Adh1, Adora1, Adora3, Agpat3, Akap13, Aldh9a1, Alg1, Anks1, Appl2, Asah1, Atp6v1e1, Bag4, Bet1l, Bpnt1, Ca10, Ca15, Cabp7, Camk2n1, Carmil3, Cbs, Ccdc6,
Cd63, Cdh7, Cdh8, Cdhr1, Cdhr18, Cdk5rap3, Chp2, Cib3, Ciroz, Ckb, Clcn7, Clec12b, Cln6, Cnnm1, Comt, Cox7a2l, Cpeb1, Cpm, Crybb1, Cryl1, Cyp4f39, Dact1, Dapp1, Dcaf12l1, Dcaf8,
Ddc, Ddx31, Dele1, Dhrs4, Dnaaf9, Dnajc24, Dynll2, Egfr, Elovl5, Emid1, Epb41l3, Eps8, Exph5, Fam110b, Fam151a, Fam174b, Fam217b, Fdps, Fer1l6, Ffar1, Fgd2, Fh1, Fhdc1, Fhip1a, Ficd,
Fkbp1b, Flcn, Fn3k, Fnip2, Foxred2, Frzb, Ftl1, Gad1, Galnt14, Galnt18, Gcat, Gcgr, Gipr, Gjd2, Glp1r, Gm12397, Gm8615, Gmppb, Gnpda1, Gpr158, Grin1, Grin2c, Grn, Gtpbp1, Hadh,
Hexa, Hmgcr, Hopx, Hs3st6, Hspa12a, Idh2, Ift81, Igfals, Ins1, Ins2, Insrr, Irs1, Itpkb, Kcng3, Kcnj12, Kdm2b, Klhl21, Klhl32, Kyat3, Lancl3, Lbr, Lman1, Lman2, Loxl2, Lrrc36,
Mageh1, Maob, Mcoln3, Mettl1, Mims2, Mns1, Mpp3, Mreg, Psap, Mtch1, Mthfd1, Mthfr, Myo3a, Naga, Nell1, Nod1, Npepl1, Nqo1, Nuak2, Nup93, Ociad2, Ogdhl, Olfm4, Oxct1, Pacc1, Pacs1,
Padi2, Papss2, Pard3, Pcsk9, Pcx, Pdp2, Pfkfb2, Pgap6, Phactr1, Pitpnm3, Plch1, Plcxd3, Ppp1r1a, Prdx6, Prkag2, Prkar2b, Prkca, Prkcb, Prss53, Psd4, Pycr2, Rab37, Rab3gap2, Rangap1, Rasgrf1,
Ret, Rhobtb1, Rhpn2, Rims3, Rnf157, Rnf182, Rnf186, Robo1, Rragd, Rtkn2, Satb1, Scamp2, Scd2, Scly, Scpep1, Sec14l1, Sec61a1, Sfxn2, Shc1, Sirpa, Slc12a7, Slc2a2, Slc2a5, Slc30a8, Slc35a2,
Slc35b4, Slc37a4, Slc41a3, Smim1, Smpd2, Sntg1, Snx30, Snx8, Srebf1, Sstr3, St8sia1, Stard4, Stat5b, Stxbp1, Sult1c2, Sult1d1, Susd1, Sv2a, Svip, Syndig1l, Sytl4, TAZ, Tbc1d1, Tbc1d10a, Tex15,
Tmed9, Tmem164, Tmem215, Tmem219, Tmem229b, Tmigd3, Tmprss4, Tnfrsf9, Tollip, Trabd, Trpm5, Tspan5, Ttc28, Ttyh2, Uap1l1, Ucn3, Uqcc2, Vstm2l, Vwa5b1, Wfs1, Wsb2, Yipf2, Zdhhc2, Zswim5
